# GSE233679 6 V 8 NICOTINAMIDE HUMAN

Organism: Homo sapiens
Source: Enrichr library RummaGEO DrugPerturbations 2025
Set type: genes differentially expressed after treatment with a drug or compound
Resource: https://rummageo.com/

Up-regulated or higher (542):
NEXN COL1A1 H3-3B LARS1 FAM107B PRRX1 RPL6 FRMD4A SYPL2 EIF4E3 PIH1D1 AHCY PVR ZMAT3 TAX1BP3 SULF2 CRIP2 RTL8C MYO1E ANXA6 TXNDC5 NCF2 EMP1 CTTN GPR176
SEMA7A SMARCC1 MXD3 SORT1 KCMF1 TOP6BL EXD2 CAMSAP1 AKT3 NTM DAB2 CTNNA1 POLR2B TPI1 MEST IMPDH1 EIF4G2 PLOD1 BGN SECISBP2 RPS6 SYNPO TOMM20 MAPKAP1 S100A13
KIAA0930 MAP4K4 ARB2A PTPN11 ATP10D NOX4 GARS1 JDP2 BCAT1 IARS1 NPLOC4 CHD1L WDR26 MARS1 PAPSS1 RPL15 FIBIN IFRD1 TAF1L MMP2 LIMS1 FRAT2 SCARA3 VOPP1 VEPH1
LTBP3 PSMD2 HHIP UFC1 MTCH1 PPEF1 MMS19 PIAS2 ACLY CALU LMO4 PCDHGB5 TPM2 SMARCA1 GALNT10 ACTN1 CARS1 DOP1B LOC102724560 PYGM MAP3K7CL KCTD20 DDB1 MMRN2 ST6GAL2
KIAA1191 MTHFD2 HYOU1 SHANK1 ULBP1 NUPR1 DPF3 TNK2 CNTNAP3B DNASE1L1 TOMM34 CSDE1 RHPN2 YARS1 ZYX RPSA LMO7 MFAP5 HOMER3 PLIN3 RABGGTB CASP9 C5orf46 CALM1 NOP53
ADAMTS12 HAUS2 CLEC17A AMIGO2 FITM2 PHLDA3 SMYD2 RPL4 SCN3A KCTD17 HTR1D GPC4 FARP1 CNIH3 PPP2R1A FSTL1 ELF3 IDH2 PTGER3 MEGF9 CARD11 AARS1 MYL6B SLC1A4 MYO1D
CERK ARHGEF4 MRC2 SEPTIN11 METTL26 ECI2 SWAP70 NEGR1 COL18A1 ITGA11 VASP TSPAN14 SBK2 COL4A2 SLC3A1 SLC6A6 SSH3 BICC1 NES HMCES CSF2 CAPN2 TAGLN FHL2 VANGL2
FAM168B FURIN CDH6 RAB34 C1orf198 ING4 PLD2 GLMN PRR11 SAE1 USP22 ITGA10 MAP1LC3A CAVIN1 EIF5 FBXL20 RACK1 STK25 GALNTL6 CTSD FBRSL1 MAP4 TIE1 TGFB1I1 HNRNPA0
RPL7L1 AFAP1 FLNA TKT SERPINA3 SUMF1 RPL5 RPL13A SND1 ALAD NCOA3 MAPK11 KLHL21 RANGAP1 TTC3 GAS6 HERPUD1 SOX11 THBS2 FIG4 VASH1 GNG12 SMAD2 SLC3A2 SLC25A6
SEC63 IGFBP7 TCF7L1 AEBP1 TMEM98 EIF3I LMCD1 NCAPD2 PLPPR2 BHMT EIF3F IGF2 WDR45 PRRT2 SMURF2 NT5DC2 SEH1L KIT AKR7A2 TFRC YWHAG NSMF MGAT4B DIRAS1 VIL1
EIF3L DESI2 TPM4 GINS4 SSR2 MBOAT2 PCDHGB4 ELMOD2 COL11A1 GPN2 FKBP1A PBXIP1 ADM2 CBX5 SHMT2 TIPE1 CALD1 SH3KBP1 MBTPS1 VEGFB RCAN1 TPD52L2 PTGIS P4HA1 FBLIM1
SLC9D1 KBTBD11 JUP TXNDC16 QARS1 ASNS SUN2 KRABD3 CNKSR3 ASB1 TNFRSF10D TBC1D1 ITGB5 SLC7A5 TP53INP1 PTPRF NECAP2 ARHGEF40 SIGLEC15 TAGLN2 ORMDL3 DENND11 RALB GJA5 NRXN1
ASMTL SPOCK1 KIF26B MAN2A2 ARL15 EML3 PTGFRN SARS1 GDF11 ACTG1 CMBL BKGD WNT9B FOCAD BNIP3L PCDHGA10 BORCS5 CTSF MSN GLS2 MIMS2 CCNG1 EHD2 PRNP RDH11
SLC2A6 UBQLN4 KRT18 SEPTIN5 KIF1C DRP2 RNF41 DHCR24 MSRB3 ACADVL B3GAT1 SLC6A9 SPTBN2 DCAF6 NACC2 RPS3A VCP SETMAR PCDH10 RBP1 PSPH SZRD1 MFGE8 PABPC4 EIF3E
RNF103-CHMP3 PRSS12 PXDN BLTP2 SLC25A3 MARCKSL1 CHAC1 TIMP3 FBXL6 THOC5 POLGARF APLP1 SERPINE1 MMP24OS RFLNB GANAB EIF4B OAZ1 RHOQ ALDH1L2 NT5M RAB3B ADAM12 SCRIB NIN
TRAK2 ST6GAL1 KCNG1 CACNG8 NALCN GET1 FAM171A1 ITGA4 TUBGCP2 ACO1 FOXP1 LPCAT2 RIN2 LMOD1 ZFAND5 AKAP12 MTPN TPGS2 MFN1 CDC50A MMP14 CLIC4 XPOT YES1 VWA1
RGS3 HDAC5 NARS1 UBXN6 RPLP0 RPL3 TLN1 COL4A1 DSTN EDN1 MYH10 POSTN EEF1A1 BHLHE40 MIEN1 CLIP2 CDH13 PPP1R16A RPL7A GNAS EEF2 CDK2AP2 BAALC ARAP3 SVIP
RNF150 APEH ARID5B LOXL2 PRMT2 HSPB6 PDCD4 PRKAR2A WDR37 ARHGEF1 LIPG MYL9 PEA15 TMEM168 SLC39A10 CPNE2 IFFO2 SPEG KRT8 EHBP1L1 CD59 DBN1 MYO1B PARVB MYH9
KLHL5 UBE4B PHTF2 RAB1B SYT13 NOTCH3 ADAMTS10 FZD4 LIMK1 DAZAP1 RNF11 EEF1G DCTN1 H2AZ2 HDLBP ERVFRD-1 GPC1 ALDH2 PXDC1 OAZ2 HAGH OPA3 HOOK1 APP FBXO25
RPL7 BCAM GJA1 CLSTN2 ASPH ANXA5 SOWAHD ACTA2 PYCR1 CYFIP1 TMEM185B PLEK2 SNX21 CPNE1 PRDX2 ZC3H11B JAG2 YKT6 HSD17B4 RAB3GAP1 SNX9 CLMN CAMK4 PMVK ITGB1
INPPL1 UNC45A DRD2 PTPN13 SEC61A1 CDKN2B FBLN5 SH3PXD2A SHISA4 NFYA PARVA RPL23 TPRG1L FNDC5 STT3B INPP5A CNNM3 SNED1 CTIF EDIL3 GPX1 ITGBL1 DDR2 UGGT1 HSPB7
CLN8 BCL11B ERLN MEGF6 CD99L2 GSTP1 STK38L SPHK1 TTYH3 GNL3L SDC2 GSN PSAT1 DPYSL3 PFKFB3 ENO2 RETSAT

Down-regulated or lower (580):
ABI3BP ABLIM3 ABTB2 ADAM10 ADAM15 ADAMTS1 ADAR ADCY9 ADGRG6 ADGRL2 ADGRL3 ADPGK ADRB1 AGRN AHR ALCAM ALDH3B1 ALPK3 ANGPTL1 ANGPTL4 ANKFY1 ANPEP ANTXR1 ANXA3 APOBEC3F
APOC1 APOL1 APOL2 APOL3 APOL6 AREG ARMCX1 ARRDC3 ATG3 ATL1 ATP10A ATP1A4 ATP8B4 B2M B3GNT9 BACE2 BAHCC1 BATF2 BAZ2A BCAR1 BCAR3 BCL2L13 BCL9L BEX2 BIRC3
BIVM-ERCC5 BLZF1 BST2 BTN2A1 BTN3A1 BTN3A2 BUB1 BUB3 C19orf81 C1QTNF1 C1R C1S C22orf42 C2orf69 C3 C3orf38 C6orf132 C6orf62 CALCOCO2 CAPN7 CARD16 CASP1 CASP4 CASP7 CCBE1
CCL5 CCND3 CD164 CD200 CD248 CD274 CD44 CD47 CD68 CDA CDC40 CDC42EP3 CDC42EP4 CDH9 CDKL3 CEACAM1 CEBPD CEBPZ CELSR3 CFAP210 CFAP251 CFB CFLAR CHMP5 CHRDL1
CHST7 CHURC1-FNTB CIMAP1B CITED2 CKAP4 CLDN1 CLDN11 CLEC14A CLIC3 CMPK2 CMTR1 CNDP2 CNTNAP1 COL4A6 COL5A2 COL8A1 COPS8 CPNE7 CPSF2 CRISPLD2 CRLF1 CSF1 CSNK1G1 CTSC CTSL
CTSO CTSS CUL4B CXCL1 CXCL10 CXCL11 CXCL5 CXCL8 CYBA CYGB CYP4V2 DCBLD2 DCLK1 DCN DDIT4 DDX1 DDX60 DDX60L DGLUCY DHRS9 DHX58 DIRAS3 DNAJA1 DNAJC28 DNER
DSG3 DTX3L DUSP5 EFNB1 EIF2AK2 EIF3G ELOA ELOF1 EMC7 ENDOD1 EPB41L4A EPHB2 EPSTI1 ERAP1 ERAP2 ERLEC1 ERLIN1 ERO1A ETV7 EVC EZR F3 FAM111A FAM90A11 FAT2
FDX1 FEM1C FKBP5 FLII FLVCR1 FLVCR2 FMR1 FOLH1 FOSL2 FOXO1 FST GABBR2 GBP1 GBP2 GBP4 GCH1 GCNT1 GDAP1L1 GGT5 GIT1 GKAP1 GLB1L GLI3 GLRX GLYR1
GMNN GMPR GOLM1 GPR45 GPRC5B GRINA GRK5 H1-0 HEG1 HELZ2 HERC5 HERC6 HES4 HEXB HIF1A HIF3A HLA-A HLA-B HLA-C HLA-E HLA-F HNRNPF HNRNPU HPSE HSPA1B
HTR1B ICAM1 IFI16 IFI27 IFI30 IFI35 IFI44 IFI44L IFI6 IFIH1 IFIT1 IFIT2 IFIT3 IFIT5 IFITM1 IFITM2 IFITM3 IGFBP4 IGFBP6 IGSF10 IL15RA IL1R1 IL1RAP IL32 INTS7
IRAK3 IRF1 IRF7 IRF9 IRS2 ISG15 ITGA1 ITGA5 ITM2A ITSN1 JADE2 JAG1 JSRP1 KBTBD8 KCNQ3 KDR KIAA1755 KIF11 KIF18A KIF20B KLF4 LAMC2 LAMP3 LAP3 LGALS3BP
LGALS9 LGMN LGR4 LHFPL3 LMF2 LOC102724428 LOXL3 LUM LY6E LYAR LZTS2 MAOA MASTL MBTPS2 MCAM MCL1 MDK MELK MELTF METAP2 MGST1 MIA MICB MLKL MMP12
MOB3C MOCOS MOGAT1 MOV10 MPZL1 MRPL18 MRPL32 MX1 MX2 MYD88 MYT1 N4BP1 NAMPT NAPSA NAT8 NCOA7 NCSTN NDC1 NECTIN2 NECTIN3 NELFE NFE2L3 NFKBIZ NHLRC3 NID2
NLRC5 NLRP2B NMI NOMO2 NPBWR1 NPPC NR2F1 NRCAM NT5E NUP133 NUP155 NYNRIN OAS1 OAS2 OAS3 OASL OGFOD1 OGFR OR2T33 PALB2 PALMD PARP10 PARP12 PARP14 PARP4
PARP9 PATL1 PCDHA4 PCF11 PCLO PDCD1LG2 PDE10A PDE12 PDS5A PEG10 PEX12 PEX3 PHF11 PI4K2B PIK3R3 PLAT PLEC PLEKHA4 PLIN2 PLPP1 PLSCR1 PML PMP22 PNPO PNPT1
POLR3G PON2 POTEC POU2F2 PPM1K PPRC1 PPY PRG2 PRKD2 PRPF40A PRSS23 PRUNE2 PSMB10 PSMB8 PSMB9 PSME1 PSME2 PTGER2 PTK2B PTN PTPN1 PTX3 RAB27B RARA RBCK1
RBM22 RBM43 RBMS1 RCN1 RDM1 REC8 RECQL RGS2 RHBDF2 RHOXF2 RIGI RIMS1 RIPK2 RMP24 RNF213 RPN1 RPS6KA2 RRBP1 RSAD2 RTP4 S1PR1 SACK1F SAMD9 SAMD9L SAMHD1
SASS6 SCARB2 SCG2 SCGB1D1 SCNN1D SCO2 SEC14L2 SEC14L3 SEC22B SECTM1 SEMA3A SEMA3D SEMA3F SERPINB9 SERPING1 SFRP1 SGSH SH3RF3 SHFL SHISA5 SHLD2 SIL1 SLC12A7 SLC15A3 SLC22A15
SLC22A4 SLC22A5 SLC25A28 SLC26A2 SLC30A1 SLC35F6 SLC35G2 SLC36A3 SLC43A2 SLC44A2 SLC6A15 SLFN12 SLFN5 SLIT2 SLIT3 SLTM SMC4 SNAI2 SOS1 SP100 SP140L SPART SPATS2L SPRY1 SQOR
SRGAP2 SRGN SSBP2 STAT1 STAT2 STIL STK24 STK40 STOM STX12 SUSD2 TAPBP TAPBPL TBCC TCF19 TCOF1 TDP2 TDRD7 TENT5A TFPI2 TGFBR2 TGM2 THBD THEMIS2 TIPARP
TLR3 TLR4 TM2D2 TM7SF3 TM9SF2 TMCO4 TMEM106A TMEM132A TMEM220 TMEM245 TMEM62 TMEM69 TMT1A TMTC1 TNFAIP3 TNFRSF1A TNFRSF1B TNFSF13B TNFSF18 TNIK TNRC18 TOB1 TOB2 TOM1L2 TOP1
TRA2B TRAM2 TRANK1 TREX1 TRIM14 TRIM21 TRIM22 TRIM25 TRIM26 TRIM38 TRIM5 TRIM52 TRIM56 TRIM6-TRIM34 TRIM67 TRIM69 TRIOBP TRIP13 TRMT10C TSC22D2 TSHZ2 TSKU TSLIG3A TTC39B TTK
TXNIP UBA7 UBE2L6 UBP1 UBQLNL UNC93B1 UPP1 USP18 USP33 VCAM1 VMA12 VPS26A VPS33A VSIR VSTM2L VWA2 WASHC3 XAF1 XPO1 YIPF5 ZC3H12C ZC3HAV1 ZCCHC2 ZFP36L1 ZFP36L2
ZFYVE26 ZMYND8 ZNF185 ZNF257 ZNFX1

Study: GSE233679
